# CPC005 MCF7 24H-gr 103691-10.0

Organism: Homo sapiens
Source: Enrichr library LINCS L1000 Chem Pert
Set type: genes differentially expressed after treatment with a drug or compound
Resource: https://clue.io/

Up-regulated or higher (4):
- ADH5 (alcohol dehydrogenase 5 (class III), chi polypeptide)
- GMNN (geminin DNA replication inhibitor)
- NAXD (NAD(P)HX dehydratase)
- PAGR1 (PAXIP1 associated glutamate rich protein 1)

Down-regulated or lower (5):
- KAZALD1 (Kazal type serine peptidase inhibitor domain 1)
- OXA1L (OXA1L mitochondrial inner membrane insertase)
- DAXX (death domain associated protein)
- IL12A (interleukin 12A)
- NUP188 (nucleoporin 188)
